# GSE201042_2_v_7_ptpmt1_mouse

Organism: Mus musculus (genes given as human orthologs)
Source: Harmonizome dataset RummaGEO Gene Perturbation Signatures
Set type: gene perturbation
Association: gene-gene perturbation associations by differential expression of genes across RNA-seq samples from NCBI GEO
Measurement: gene expression by RNA-seq

wt ptgc cardiomyocytes control ptpmt1 specific knockout gcn2 nockout mouse line vs dko ptgc cardiomyocytes ptpmt1 specific knockout gcn2 nockout mouse line (RummaGEO, )

Increased expression (48):
- AARS1 (alanyl-tRNA synthetase 1)
- ADM2 (adrenomedullin 2)
- ALDH18A1 (aldehyde dehydrogenase 18 family member A1)
- ALDH1L2 (aldehyde dehydrogenase 1 family member L2)
- ARHGEF2 (Rho/Rac guanine nucleotide exchange factor 2)
- ASNS (asparagine synthetase (glutamine-hydrolyzing))
- ATF4 (activating transcription factor 4)
- ATF5 (activating transcription factor 5)
- BCAT1 (branched chain amino acid transaminase 1)
- CARS1 (cysteinyl-tRNA synthetase 1)
- CDSN (corneodesmosin)
- CHAC1 (ChaC glutathione specific gamma-glutamylcyclotransferase 1)
- CNTNAP3 (contactin associated protein family member 3)
- CYB5R1 (cytochrome b5 reductase 1)
- CYB5R2 (cytochrome b5 reductase 2)
- DDIT3 (DNA damage inducible transcript 3)
- EXTL1 (exostosin like glycosyltransferase 1)
- GDF15 (growth differentiation factor 15)
- GPT2 (glutamic--pyruvic transaminase 2)
- HDAC1 (histone deacetylase 1)
- ITGAD (integrin subunit alpha D)
- JDP2 (Jun dimerization protein 2)
- LINGO2 (leucine rich repeat and Ig domain containing 2)
- LONP1 (lon peptidase 1, mitochondrial)
- MARS1 (methionyl-tRNA synthetase 1)
- MEF2B (myocyte enhancer factor 2B)
- MTHFD2 (methylenetetrahydrofolate dehydrogenase (NADP+ dependent) 2, methenyltetrahydrofolate cyclohydrolase)
- NFE2L1 (NFE2 like bZIP transcription factor 1)
- NIBAN1 (niban apoptosis regulator 1)
- PCK2 (phosphoenolpyruvate carboxykinase 2, mitochondrial)
- PHGDH (phosphoglycerate dehydrogenase)
- PPP1R16B (protein phosphatase 1 regulatory subunit 16B)
- PSPH (phosphoserine phosphatase)
- PYCR1 (pyrroline-5-carboxylate reductase 1)
- RIMS3 (regulating synaptic membrane exocytosis 3)
- SARS1 (seryl-tRNA synthetase 1)
- SESN2 (sestrin 2)
- SHMT2 (serine hydroxymethyltransferase 2)
- SLC1A4 (solute carrier family 1 member 4)
- SLC3A2 (solute carrier family 3 member 2)
- SLC7A11 (solute carrier family 7 member 11)
- SLC7A3 (solute carrier family 7 member 3)
- SLC7A5 (solute carrier family 7 member 5)
- STC2 (stanniocalcin 2)
- TRIB3 (tribbles pseudokinase 3)
- TRIM66 (tripartite motif containing 66)
- XPOT (exportin for tRNA)
- YARS1 (tyrosyl-tRNA synthetase 1)

Study: GSE201042
Link: https://rummageo.com/term-search?q=GSE201042
